BRD-K88573743_A443654_HEPG2_24_h_3.33_um
Homo sapiens, Harmonizome dataset LINCS L1000 CMAP Signatures of Differentially Expressed Genes for Small Molecules

Set type: small molecule perturbation
Association: gene-small molecule associations by differential expression of gene following small molecule perturbation
Measurement: gene expression by L1000 assay

Increased expression (122):
- MCTP1 (multiple C2 and transmembrane domain containing 1)
- 1060P11.3
- LTBP2 (latent transforming growth factor beta binding protein 2)
- SPON1 (spondin 1)
- TRPS1 (transcriptional repressor GATA binding 1)
- TIMM22 (translocase of inner mitochondrial membrane 22)
- WT1 (WT1 transcription factor)
- ZNF264 (zinc finger protein 264)
- GPM6A (glycoprotein M6A)
- TENT5A (terminal nucleotidyltransferase 5A)
- THBD (thrombomodulin)
- NAV3 (neuron navigator 3)
- PDK4 (pyruvate dehydrogenase kinase 4)
- OLFML2A (olfactomedin like 2A)
- LDHB (lactate dehydrogenase B)
- LAMP5 (lysosome associated membrane protein 5)
- UBR5 (ubiquitin protein ligase E3 component n-recognin 5)
- MYO6 (myosin VI)
- KLF4 (KLF transcription factor 4)
- PDE10A (phosphodiesterase 10A)
- RPL28 (ribosomal protein L28)
- PNMA8A (PNMA family member 8A)
- TCERG1 (transcription elongation regulator 1)
- SLC1A3 (solute carrier family 1 member 3)
- DUSP7 (dual specificity phosphatase 7)
- RNASE2 (ribonuclease A family member 2)
- VPS37B (VPS37B subunit of ESCRT-I)
- SRRM2 (serine/arginine repetitive matrix 2)
- PTX3 (pentraxin 3)
- SESN1 (sestrin 1)
- GPX3 (glutathione peroxidase 3)
- VIM (vimentin)
- RPL36 (ribosomal protein L36)
- CST3 (cystatin C)
- GSN (gelsolin)
- CGRRF1 (cell growth regulator with ring finger domain 1)
- ATMIN (ATM interactor)
- MUC1 (mucin 1, cell surface associated)
- ZBTB43 (zinc finger and BTB domain containing 43)
- KANK1 (KN motif and ankyrin repeat domains 1)
- BCL6 (BCL6 transcription repressor)
- BASP1 (brain abundant membrane attached signal protein 1)
- GPATCH8 (G-patch domain containing 8)
- IGFBP7 (insulin like growth factor binding protein 7)
- INPP1 (inositol polyphosphate-1-phosphatase)
- EIF3E (eukaryotic translation initiation factor 3 subunit E)
- SLC30A1 (solute carrier family 30 member 1)
- BHLHE41 (basic helix-loop-helix family member e41)
- ZNF91 (zinc finger protein 91)
- AKAP8 (A-kinase anchoring protein 8)
- JMJD1C (jumonji domain containing 1C)
- CDKN1A (cyclin dependent kinase inhibitor 1A)
- NPIPB3 (nuclear pore complex interacting protein family member B3)
- VLDLR (very low density lipoprotein receptor)
- LUC7L3 (LUC7 like 3 pre-mRNA splicing factor)
- SPRY2 (sprouty RTK signaling antagonist 2)
- GOLGA8H (golgin A8 family member H)
- CHERP (calcium homeostasis endoplasmic reticulum protein)
- KCTD12 (potassium channel tetramerization domain containing 12)
- H2BC12 (H2B clustered histone 12)
- MMP7 (matrix metallopeptidase 7)
- GOLGA8A (golgin A8 family member A)
- SCG5 (secretogranin V)
- CTSZ (cathepsin Z)
- MALT1 (MALT1 paracaspase)
- PER2 (period circadian regulator 2)
- SEPTIN4 (septin 4)
- KHDC4 (KH domain containing 4, pre-mRNA splicing factor)
- CD36 (CD36 molecule (CD36 blood group))
- BLCAP (BLCAP apoptosis inducing factor)
- MIR22HG (MIR22 host gene)
- CDC50B (cell division cycle 50 P4-ATPase accessory subunit B)
- BTG3 (BTG anti-proliferation factor 3)
- PSTPIP2 (proline-serine-threonine phosphatase interacting protein 2)
- FCGR1BP (Fc gamma receptor Ib, pseudogene)
- GADD45A (growth arrest and DNA damage inducible alpha)
- SYBU (syntabulin)
- FJX1 (four-jointed box kinase 1)
- FAM110B (family with sequence similarity 110 member B)
- PRAF2 (PRA1 domain family member 2)
- SNHG32 (small nucleolar RNA host gene 32)
- CDK5R1 (cyclin dependent kinase 5 regulatory subunit 1)
- ADO (2-aminoethanethiol dioxygenase)
- CTTN (cortactin)
- SMAD3 (SMAD family member 3)
- MAFB (MAF bZIP transcription factor B)
- FOSB (FosB proto-oncogene, AP-1 transcription factor subunit)
- ASCC3 (activating signal cointegrator 1 complex subunit 3)
- NR3C1 (nuclear receptor subfamily 3 group C member 1)
- POLG2 (DNA polymerase gamma 2, accessory subunit)
- GSDME (gasdermin E)
- IRS2 (insulin receptor substrate 2)
- DST (dystonin)
- SERPINI1 (serpin family I member 1)
- BACE1 (beta-secretase 1)
- P4HTM (prolyl 4-hydroxylase, transmembrane)
- GAD1 (glutamate decarboxylase 1)
- TFF1 (trefoil factor 1)
- PLA2G15 (phospholipase A2 group XV)
- HLA-C (major histocompatibility complex, class I, C)
- FABP4 (fatty acid binding protein 4)
- DUSP14 (dual specificity phosphatase 14)
- DNMBP (dynamin binding protein)
- TRIB2 (tribbles pseudokinase 2)
- SCPEP1 (serine carboxypeptidase 1)
- XIST (X inactive specific transcript)
- PLEKHF2 (pleckstrin homology and FYVE domain containing 2)
- PNMA1 (PNMA family member 1)
- ACBD3 (acyl-CoA binding domain containing 3)
- FOSL1 (FOS like 1, AP-1 transcription factor subunit)
- MAF (MAF bZIP transcription factor)
- MPPED2 (metallophosphoesterase domain containing 2)
- FLRT2 (fibronectin leucine rich transmembrane protein 2)
- CXCL8 (C-X-C motif chemokine ligand 8)
- RIPK2 (receptor interacting serine/threonine kinase 2)
- PAK6 (p21 (RAC1) activated kinase 6)
- CLEC2B (C-type lectin domain family 2 member B)
- PBX3 (PBX homeobox 3)
- NAP1L3 (nucleosome assembly protein 1 like 3)
- ARPP19 (cAMP regulated phosphoprotein 19)
- RSL1D1 (ribosomal L1 domain containing 1)
- YTHDF1 (YTH N6-methyladenosine RNA binding protein F1)

Decreased expression (117):
- ADH5 (alcohol dehydrogenase 5 (class III), chi polypeptide)
- ALOX5 (arachidonate 5-lipoxygenase)
- ANXA3 (annexin A3)
- ANXA4 (annexin A4)
- ANXA7 (annexin A7)
- APOH (apolipoprotein H)
- ASL (argininosuccinate lyase)
- ASNS (asparagine synthetase (glutamine-hydrolyzing))
- ATP2A3 (ATPase sarcoplasmic/endoplasmic reticulum Ca2+ transporting 3)
- AURKA (aurora kinase A)
- AZGP1 (alpha-2-glycoprotein 1, zinc-binding)
- CCL20 (C-C motif chemokine ligand 20)
- CCNA2 (cyclin A2)
- CCND1 (cyclin D1)
- CD24 (CD24 molecule)
- CD55 (CD55 molecule (Cromer blood group))
- CDC6 (cell division cycle 6)
- CEBPA (CCAAT enhancer binding protein alpha)
- CMAHP (cytidine monophospho-N-acetylneuraminic acid hydroxylase, pseudogene)
- COL6A2 (collagen type VI alpha 2 chain)
- CPB2 (carboxypeptidase B2)
- CYB5A (cytochrome b5 type A)
- CYB5R2 (cytochrome b5 reductase 2)
- DAPK1 (death associated protein kinase 1)
- DCK (deoxycytidine kinase)
- DCN (decorin)
- DDC (dopa decarboxylase)
- DHRS2 (dehydrogenase/reductase 2)
- DIPK1A (divergent protein kinase domain 1A)
- DPYSL2 (dihydropyrimidinase like 2)
- DYNLT1 (dynein light chain Tctex-type 1)
- EIF5A (eukaryotic translation initiation factor 5A)
- ERBB2 (erb-b2 receptor tyrosine kinase 2)
- FDFT1 (farnesyl-diphosphate farnesyltransferase 1)
- FGB (fibrinogen beta chain)
- FGG (fibrinogen gamma chain)
- FST (follistatin)
- FSTL1 (follistatin like 1)
- GALE (UDP-galactose-4-epimerase)
- GLRX (glutaredoxin)
- GTPBP8 (GTP binding protein 8)
- HCAR3 (hydroxycarboxylic acid receptor 3)
- HMGCS1 (3-hydroxy-3-methylglutaryl-CoA synthase 1)
- HPGD (15-hydroxyprostaglandin dehydrogenase)
- HSPA8 (heat shock protein family A (Hsp70) member 8)
- ID1 (inhibitor of DNA binding 1)
- IDH1 (isocitrate dehydrogenase (NADP(+)) 1)
- IDH2 (isocitrate dehydrogenase (NADP(+)) 2)
- IDI1 (isopentenyl-diphosphate delta isomerase 1)
- IFITM2 (interferon induced transmembrane protein 2)
- IFITM3 (interferon induced transmembrane protein 3)
- IGFBP4 (insulin like growth factor binding protein 4)
- IGHM (immunoglobulin heavy constant mu)
- IGKV1-5 (immunoglobulin kappa variable 1-5)
- IGL (immunoglobulin lambda locus)
- IL1R1 (interleukin 1 receptor type 1)
- IL1R2 (interleukin 1 receptor type 2)
- IMPA2 (inositol monophosphatase 2)
- JCHAIN (joining chain of multimeric IgA and IgM)
- KLF6 (KLF transcription factor 6)
- KMO (kynurenine 3-monooxygenase)
- KRT19 (keratin 19)
- KRT8 (keratin 8)
- LBR (lamin B receptor)
- LSP1 (lymphocyte specific protein 1)
- LTF (lactotransferrin)
- LUM (lumican)
- LYZ (lysozyme)
- MAD2L1 (mitotic arrest deficient 2 like 1)
- MAGEA3 (MAGE family member A3)
- MAN1A1 (mannosidase alpha class 1A member 1)
- MAOB (monoamine oxidase B)
- MCM5 (minichromosome maintenance complex component 5)
- MSH2 (mutS homolog 2)
- MSMB (microseminoprotein beta)
- NDC80 (NDC80 kinetochore complex component)
- NHERF1 (NHERF family PDZ scaffold protein 1)
- NIBAN1 (niban apoptosis regulator 1)
- NMI (N-myc and STAT interactor)
- NXN (nucleoredoxin)
- ODC1 (ornithine decarboxylase 1)
- ORM1 (orosomucoid 1)
- PAPSS2 (3'-phosphoadenosine 5'-phosphosulfate synthase 2)
- PCNA (proliferating cell nuclear antigen)
- PKP1 (plakophilin 1)
- PPA2 (inorganic pyrophosphatase 2)
- PRODH (proline dehydrogenase 1)
- PSMG1 (proteasome assembly chaperone 1)
- PSPH (phosphoserine phosphatase)
- PTMA (prothymosin alpha)
- RABGAP1L (RAB GTPase activating protein 1 like)
- RANBP1 (RAN binding protein 1)
- RARRES2 (retinoic acid receptor responder 2)
- RBP4 (retinol binding protein 4)
- RBPMS (RNA binding protein, mRNA processing factor)
- RGS13 (regulator of G protein signaling 13)
- RHOB (ras homolog family member B)
- RPS4Y1 (ribosomal protein S4 Y-linked 1)
- RRBP1 (ribosome binding protein 1)
- SDC1 (syndecan 1)
- SDC4 (syndecan 4)
- SERPINA5 (serpin family A member 5)
- SLC5A6 (solute carrier family 5 member 6)
- SORL1 (sortilin related receptor 1)
- STAMBP (STAM binding protein)
- STAT6 (signal transducer and activator of transcription 6)
- TACSTD2 (tumor associated calcium signal transducer 2)
- TAX1BP3 (Tax1 binding protein 3)
- TMEM176A (transmembrane protein 176A)
- TMEM176B (transmembrane protein 176B)
- TMPO (thymopoietin)
- TPM1 (tropomyosin 1)
- TUBA1A (tubulin alpha 1a)
- TUBB3 (tubulin beta 3 class III)
- TUBB4B (tubulin beta 4B class IVb)
- WNT5A (Wnt family member 5A)
- YWHAH (tyrosine 3-monooxygenase/tryptophan 5-monooxygenase activation protein eta)
